Organism: Mus musculus (genes given as human orthologs)
Source: Harmonizome dataset GEO Signatures of Differentially Expressed Genes for Gene Perturbations
Set type: gene perturbation
Association: gene-gene associations by differential expression of gene A following perturbation of gene B
Measurement: gene expression by microarray

Increased expression (289):
A2M, AADAT, ACSBG1, ADAMTS20, ADCY5, ADGRA2, ADRB2, AGMO, ALG5, ALOX12B, ALOX5AP, AMER3, AP3M2, AP4M1, APOBEC2, ARMC3, ARRDC2, ARX, ASGR1, ATP1A2, AUH, AVPR2, BCAP29, BCKDHA, BCL7B,
BIRC3, BORA, BTD, C3, CALML4, CALR3, CARD10, CCDC112, CCDC14, CCRL2, CCSAP, CCT7, CDC42BPG, CDH5, CELA1, CEP70, CERCAM, CERKL, CFHR1, CHD9, CHRNB1, CLDN15, CLDN7, CLIC6, CLTRN,
CMC4, CNKSR1, CNTNAP4, COL15A1, COL18A1, COL27A1, COL6A1, COL8A2, COL9A1, CPA2, CRHBP, CSF2RA, CSTA, CWC15, CXCL3, CYP39A1, CYP4F22, CYP4F3, D2HGDH, DAPK2, DCP1B, DCT, DCXR, DEAF1, DGAT2,
DGKA, DMBX1, DNAH1, DNAJC25, DOC2A, DPH5, DPYSL2, DYNLRB2, EBPL, EDN2, EGF, EGR1, EPB41L4A, ERICH2, ETNPPL, FAM107A, FAM124A, FAM185A, FBLN1, FGD5, FLII, FNDC8, FXR1, FZD10, GALNT9,
GCK, GJA1, GLDC, GLI2, GOLGA7B, GPR3, GPT, GPX3, GRID2IP, GSR, GSTM4, HACD1, HDC, HDDC2, HJURP, HLCS, HMGCLL1, HOXC9, HOXD12, HOXD9, IARS2, IFIT1B, IFITM2, IL18BP, IL1R2,
IL1RAPL1, INSYN1, IRGM, IZUMO4, KCNJ13, KLHL30, KNG1, KPNA7, LDAF1, LDHB, LDLR, LEPR, LHFPL5, LIN7B, LOC100129924, LOC101928761, LTBP3, LYPD6B, MAEL, MAGI1, MAP1S, MAPK7, MARVELD2, MCRIP2, MELTF,
MET, MINAR1, MMEL1, MOCOS, MRAP, MRTO4, MTBP, MTG1, MTHFD1L, MTHFR, MTMR7, MXRA8, MYH4, MYL6, NHLRC3, NMT1, NOX4, NPEPL1, NPTX1, NQO1, NT5DC1, OBP2B, OLFML2B, OPN1LW, OTOF,
OVGP1, PAM, PARL, PARP8, PARPBP, PCDHB3, PCGF3, PCOLCE, PENK, PEPD, PGM2, PHETA1, PHF11, PHLDB2, PIGK, PIGR, PIK3IP1, PIK3R5, PLA2G2C, PLA2G4B, PLEC, PLEKHG5, PNPLA7, POLI, PON1,
PPP2R5D, PREPL, PRKCB, PRKD2, PROM2, PRR16, PSMB1, PSPN, PTGDS, QRSL1, RABGGTB, RANBP3L, RASL11B, RGL1, RGR, RHBDD1, RNASE4, RNF13, RNF213, RNF217, RPE65, RPUSD3, RRAS2, RRP9, S1PR4,
SCHIP1, SDR16C5, SEC24D, SELENBP1, SELENOP, SEMA3A, SEMA4C, SEPTIN10, SERPING1, SH3TC1, SHANK1, SHC4, SIGLEC1, SLC30A8, SLC39A2, SLC47A1, SLC4A5, SLC6A13, SLC6A20, SLC9A3, SMPDL3A, SMTN, SNCA, SNED1, SPATC1,
STARD4, SUPV3L1, SYDE2, TAF1, TAX1BP3, TCHHL1, TF, THPO, TIMP3, TMCO6, TMEM126A, TMEM51, TP53RK, TRIM46, TSC2, TSPAN4, TTC39C, TTR, TXNRD3, TYW3, UBE4B, UNK, UPK1B, USP9Y, UTP20,
VIT, VKORC1L1, VPS13D, VWF, WDHD1, WDR11, WNT4, ZBTB46, ZIK1, ZNF474, ZNF483, ZNF585A, ZNF706, ZWILCH

Decreased expression (191):
ABCA3, ADAM12, ADAM28, ADAM7, AGRP, AKIRIN1, ALKBH5, ALOX15, AMER2, ANKRD49, ANKRD55, ANXA3, AP2A2, APOA1, ASB12, ATPSCKMT, B3GNT6, B3GNT8, B3GNT9, BMX, C1QL1, CARM1, CASP9, CCDC169, CCDC25,
CCDC80, CCN3, CCNA1, CD164L2, CD200R1L, CD34, CDON, CDYL2, CHRNA1, COPZ1, COX4I2, CRTAC1, CRYBA1, CRYBA2, CRYBA4, CRYBB1, CRYBB2, CRYBB3, CRYGB, CRYGD, CRYGS, CYP4B1, DDX46, DMD, DOCK5,
DUSP9, EIF4G1, EPS8L1, ESPN, ESRP2, FANCA, FERD3L, FIGLA, FRMD8, GALNT4, GAN, GAS2, GBGT1, GGA3, GLRA1, GRK1, GRK5, H3C15, HASPIN, HEATR5B, HMGXB3, HSP90B1, HSPB6, IMPG1, INSM2,
INTS6L, ITGA2, ITGB6, JUNB, KCNAB2, KCNJ12, KCNJ16, KCNMA1, KCTD4, KHDC4, KIF6, KLHL18, LDHAL6B, LDOC1, LGALS9B, LHX4, LOC102723545, LONRF2, LVRN, MAP10, MED17, MEGF6, METTL3, MPO, MSLN,
MTM1, MTR, MTSS2, MYH1, MYL10, MYO5C, NAA15, NAB2, NBAS, NEUROD6, NFKBIB, NKX2-8, NLRP9, NUMBL, NXPE2, OGDH, OLIG3, OPN1SW, OPTC, OR51E2, OSM, OTOP1, P2RX5, P2RY1, PANX1,
PCDHB5, PDIA6, PEG10, PEX11A, PGD, PKIB, PLEKHB1, PLEKHG4, POLM, POLR2A, PREX1, PRKCQ, PRODH2, PTPRU, PTPRZ1, RAC2, RAD54B, RASSF10, RBM41, RHBDL2, RIPK3, RNF181, RNF186, S100B, SAAL1,
SCN7A, SIK2, SLC16A3, SLC22A16, SLC25A23, SLC25A27, SLC25A35, SLC9A9, SMARCD3, SMYD2, SNAPC5, SP2, SP8, SPIDR, SPTBN2, SRC, ST6GALNAC3, STAT5B, STBD1, STK35, SYCE3, SYT4, TEAD3, TFAP2D, TMEM35B,
TNFRSF11A, TRIM67, TRNP1, UBFD1, URB1, VAMP2, WNT3A, WSB1, WTAP, XKR6, YIPF6, ZBED6, ZC3H3, ZNF146, ZNF846, ZRANB1

Gene list: EGR-1_KO_GDS3607_525_mouse_Retina - 30 Days (POST-NATAL)
Study: GDS3607
Link: http://www.ncbi.nlm.nih.gov/geo/query/acc.cgi?acc=GDS3607
